Gene list: CPC010 PC3 6H-wortmannin-10.0
Species: Homo sapiens
Database: Enrichr library LINCS L1000 Chem Pert
Set type: genes differentially expressed after treatment with a drug or compound
Resource: https://clue.io/

Up-regulated or higher (109):
- ACACA (acetyl-CoA carboxylase alpha)
- ACTB (actin beta)
- ACTG1 (actin gamma 1)
- ADCYAP1 (adenylate cyclase activating polypeptide 1)
- AK2 (adenylate kinase 2)
- ALDH3A1 (aldehyde dehydrogenase 3 family member A1)
- ANKRA2 (ankyrin repeat family A member 2)
- AP2S1 (adaptor related protein complex 2 subunit sigma 1)
- APEH (acylaminoacyl-peptide hydrolase)
- APOE (apolipoprotein E)
- ARHGEF15 (Rho guanine nucleotide exchange factor 15)
- ARID1A (AT-rich interaction domain 1A)
- ARID5B (AT-rich interaction domain 5B)
- ASCL1 (achaete-scute family bHLH transcription factor 1)
- ASCL3 (achaete-scute family bHLH transcription factor 3)
- ATF1 (activating transcription factor 1)
- ATF2 (activating transcription factor 2)
- ATP2B1 (ATPase plasma membrane Ca2+ transporting 1)
- ATP5F1D (ATP synthase F1 subunit delta)
- ATXN10 (ataxin 10)
- ATXN2L (ataxin 2 like)
- AURKA (aurora kinase A)
- BTN2A2 (butyrophilin subfamily 2 member A2)
- C11orf71 (chromosome 11 open reading frame 71)
- C1QA (complement C1q A chain)
- C1QB (complement C1q B chain)
- C6orf15 (chromosome 6 open reading frame 15)
- CALU (calumenin)
- CAPN10 (calpain 10)
- CARMIL1 (capping protein regulator and myosin 1 linker 1)
- CASC3 (CASC3 exon junction complex subunit)
- CCDC59 (coiled-coil domain containing 59)
- CEP72 (centrosomal protein 72)
- CFH (complement factor H)
- CHMP1B (charged multivesicular body protein 1B)
- CHRNA9 (cholinergic receptor nicotinic alpha 9 subunit)
- CLDN7 (claudin 7)
- CLN8 (CLN8 transmembrane ER and ERGIC protein)
- CNPY2 (canopy FGF signaling regulator 2)
- COL10A1 (collagen type X alpha 1 chain)
- COL11A1 (collagen type XI alpha 1 chain)
- COL16A1 (collagen type XVI alpha 1 chain)
- COL1A1 (collagen type I alpha 1 chain)
- COMMD4 (COMM domain containing 4)
- CRAT (carnitine O-acetyltransferase)
- CRTC3 (CREB regulated transcription coactivator 3)
- CRY2 (cryptochrome circadian regulator 2)
- CTBP1 (C-terminal binding protein 1)
- CTRB2 (chymotrypsinogen B2)
- DAPK1 (death associated protein kinase 1)
- DHRS12 (dehydrogenase/reductase 12)
- DKK3 (dickkopf Wnt signaling pathway inhibitor 3)
- DPM2 (dolichyl-phosphate mannosyltransferase subunit 2, regulatory)
- DRD1 (dopamine receptor D1)
- DUSP22 (dual specificity phosphatase 22)
- EHD1 (EH domain containing 1)
- EMC7 (ER membrane protein complex subunit 7)
- EPHA3 (EPH receptor A3)
- EPS8L1 (EPS8 signaling adaptor L1)
- ETV2 (ETS variant transcription factor 2)
- FN1 (fibronectin 1)
- GNAI3 (G protein subunit alpha i3)
- GSDME (gasdermin E)
- GTF2H3 (general transcription factor IIH subunit 3)
- HNF4G (hepatocyte nuclear factor 4 gamma)
- HNRNPH3 (heterogeneous nuclear ribonucleoprotein H3)
- HSD17B11 (hydroxysteroid 17-beta dehydrogenase 11)
- HTR5A (5-hydroxytryptamine receptor 5A)
- IFNGR1 (interferon gamma receptor 1)
- INTS3 (integrator complex subunit 3)
- ITGB3 (integrin subunit beta 3)
- KIF5C (kinesin family member 5C)
- MAP2K5 (mitogen-activated protein kinase kinase 5)
- MCM3 (minichromosome maintenance complex component 3)
- MPC2 (mitochondrial pyruvate carrier 2)
- MPIG6B (megakaryocyte and platelet inhibitory receptor G6b)
- NFATC3 (nuclear factor of activated T cells 3)
- NNT (nicotinamide nucleotide transhydrogenase)
- NOS3 (nitric oxide synthase 3)
- NOSIP (nitric oxide synthase interacting protein)
- NOTCH1 (notch receptor 1)
- NPAS1 (neuronal PAS domain protein 1)
- NR3C1 (nuclear receptor subfamily 3 group C member 1)
- NR3C2 (nuclear receptor subfamily 3 group C member 2)
- NVL (nuclear VCP like)
- OXA1L (OXA1L mitochondrial inner membrane insertase)
- PCLAF (PCNA clamp associated factor)
- PHKB (phosphorylase kinase regulatory subunit beta)
- PKP3 (plakophilin 3)
- PPARG (peroxisome proliferator activated receptor gamma)
- PRCP (prolylcarboxypeptidase)
- PSMD9 (proteasome 26S subunit, non-ATPase 9)
- PTK2B (protein tyrosine kinase 2 beta)
- PTMA (prothymosin alpha)
- PUF60 (poly(U) binding splicing factor 60)
- QKI (QKI, KH domain containing RNA binding)
- RAP1GAP (RAP1 GTPase activating protein)
- RUSF1 (RUS family member 1)
- SMC1A (structural maintenance of chromosomes 1A)
- STUM (stum, mechanosensory transduction mediator homolog)
- TM4SF1 (transmembrane 4 L six family member 1)
- TRIM13 (tripartite motif containing 13)
- TSPAN3 (tetraspanin 3)
- UBE2C (ubiquitin conjugating enzyme E2 C)
- VAV3 (vav guanine nucleotide exchange factor 3)
- VPS26C (VPS26 endosomal protein sorting factor C)
- VWA7 (von Willebrand factor A domain containing 7)
- WSB1 (WD repeat and SOCS box containing 1)
- XRCC4 (X-ray repair cross complementing 4)

Down-regulated or lower (101):
ABHD2, ABI1, ACRV1, ALAD, ANK1, ANKHD1, ANXA2, ANXA5, ARF1, ARHGAP25, ASB1, ATP5MJ, AUH, AUP1, AURKA, B4GALT4, BAD, BAGE, BMP1, BTC, BTN3A1, BZW1, C2CD2, C9, CASP3,
CCN2, CCPG1, CCT8, CD84, CD86, CES3, CFLAR, CNIH1, COBLL1, COPB2, COX7C, CYP27B1, DAXX, DEGS1, DHRS2, DLK1, DNAH17, DPP6, DPY19L2P2, DST, EED, ELP5, ESS2, FAM120A, FASTKD1,
FBXO9, FGFR2, FIRRM, FLNB, FOXA2, G3BP2, GABRE, GABRQ, GFI1B, GFPT1, GFRA2, GGTLC2, GNA12, GNAL, GRID2, GRK3, GRM2, GYG2, HAND2, HAUS7, HIF1AN, HK3, HROB, IFRD2, ITCH,
KCND3, LINC00652, LINC01565, LPGAT1, LSR, MAPKAPK2, MYO1F, NAXD, NRAS, OXCT1, PSME2, QTMAN, RAI14, RPL39L, RPN1, RXYLT1, SLC25A14, STAT3, STAT5B, TIMP2, TMCO1, TNIP1, TXNL4B, ZNF821, ZNF83,
ZNF862
